Organism: Homo sapiens
Source: Harmonizome dataset Carcinogenome Chemical Perturbation Carcinogenicity Signatures
Set type: small molecule perturbation
Association: gene-small molecule perturbation associations by differential expression of gene following small molecule perturbation
Measurement: gene expression by L1000 assay

Increased expression (1000):
CDPF1 INPP1 POLD4 ABHD4 TIMP2 P4HA2 LRP10 BLCAP RFNG DDB2 H2BC21 H2BC12 DYRK3 IGFBP3 MICALL1 CPSF4 CCDC92 MMP2 DFFA CEBPZ NIT1 GNAI1 NPDC1 GADD45A SOX2
STX4 NOTCH1 TESK1 GPC1 DUSP14 BACE2 CNPY3 MCOLN1 MVP EGR1 TERF2IP TENT4A BAX PPP1R13B MLLT11 PRKCQ CIAO3 CCNA1 FOSL1 LSR ARL4C TIGAR ADGRG1 TBC1D31 TUBB6
SLC27A3 CORO1A TRAPPC6A BECN1 SOCS2 PMAIP1 PRKCD ROM1 SMAD3 RALB PLK3 LRPAP1 VPS28 UBE2L6 ZNF79 SESN1 ALAS1 ELL2 YPEL5 ANKRA2 TBPL1 ATP6V0B ABCB6 FAM246A PLA2G15
PHLDA3 TNIP1 CGRRF1 PMM2 UBE2Q1 EPAS1 PRKCH PIK3CA EDN1 IFNAR1 GPR87 PSMB8 RIPK1 TOMM34 S100A13 TREM2 NME8 KLHL21 IL4R PIGT FDXR HSD3B2 SMIM40 H1-2 TEX11
SNAI2 ETV7 GATA3 RNF139 CFLAR JUP SHC1 DUSP6 HSPBAP1 IER3 SGCB GAS6 CTSD CSNK1G1 ALDH7A1 CLK3 SYNE2 FABP2 SCAND1 VAV3 FOS SYNPO TRIM22 SCPEP1 CHIC2
H2AC19 ASCC3 TXNL4B SPSB1 PPP1R2C ABCG1 PRKACG COL17A1 GRN TNFSF14 DRAP1 PRKX HOXA1 CNPY4 MAPKAPK5 DDR1 CDKN2B PLEKHO1 EFNB1 WASHC5 ATPAF2 STN1 GATA2 EGLN3 FUT1
MAFF KHDC1L TEP1 RBM15B AIRIM CTTN CYP11B2 TOR1A SH3BP5 MINDY1 UFM1 MAP3K14 RUSC2 SOX15 HTRA1 MMP24OS GABARAPL1 AOPEP IKBKE PSG5 CLPX CCDC90B KDM5C THSD1 PSMB10
CBR1 XPC VPS52 KANSL2 MAN2B1 BPNT2 STK10 H2BC11 E4F1 CXXC4 CRX TCF15 MED9 LGMN PLP2 FOXO4 TES ITGA5 ULK1 NSUN3 TMEM59 PAOX PSG2 MAF DUSP11
GBA1 CLCA1 PSG6 SLC29A3 DGKA ZNF195 CRIPT BTNL8 KLF5 PIK3IP1 GJB5 MMRN2 CPTP THAP3 GNAT1 SCYL3 CSRNP2 F11R NKX6-1 TLR3 ADO EHD2 CYP17A1 EIF2B5 HPGDS
DKK3 TDP2 LPAR3 CDIP1 KCNJ5 ICAM5 UNC13A CTNND1 H2AC6 NCF2 OXLD1 PI4K2A RIC8A PLCH2 TAF2 PLA2G4A IQSEC2 TNFRSF12A SLCO3A1 STOM SIGLEC6 ATG12 BNC1 DERL1 RIOK3
PTK2 TSC22D3 PPIE CDIPT PIWIL2 IER5 HSPB1 BTG1 GPN2 SERINC3 RNF19A UBFD1 ZFP36 DCAF6 ROGDI FASLG FOXJ3 JUN BEST2 SLC9A1 PSG4 IPO13 LAP3 ANGPTL4 HSPB6
KDM3A ANO10 NVL STYK1 BTG2 METTL25B JAG1 HSF2BP DMTF1 KLHL20 ERCC5 GNL1 TEX14 RNF25 COL4A6 DENND1B PTCD2 ATP1B1 BBC3 PTK2B DNMT3A NDRG1 POLH TRIM13 XCL1
HSPA1A NFE2L1 TP53I3 ACE TRIAP1 FAM32A AMDHD2 ZNF140 ADGRD2 RSF1 FSTL3 ARPIN-AP3S2 MUC2 ARHGAP25 FEZ2 BAD VEGFC REX1BD TRAFD1 OFD1 ITFG1 EGFR ZKSCAN4 PTP4A3 FGFR2
PGK2 SH2D3A TSPYL2 LIN37 CES2 HDGFL3 NDUFB7 KHDC4 POPDC3 ESR2 GHITM METTL22 PROCR KLRG1 CHIT1 ADAM30 SPSB3 GUCA2A BDKRB1 IRX4 NTRK1 BTN2A1 SNX7 CNIH4 HUNK
KDM5A MAPKBP1 ZNF226 PAFAH2 THAP10 SLFN12 ROBO4 SAMD9 TSHZ2 KAT6B ARID5B P3H2 TP63 FBXO28 SUPT4H1 APOBEC3G GBX2 RRAS TNFRSF13B DRD1 TMOD1 ATP10D IL18RAP RB1CC1 MSR1
APOBR HECTD3 PIGG CRYBB1 ZNF646 STBD1 TBXA2R CAVIN1 CLN8 IQCC POLR3C VSX1 COG7 REL PPP1R14D P4HTM RNF125 MMP28 RNF122 LSP1 GBP2 ADAMTSL2 PPM1D PERP H2AC25
ENTPD2 STAT3 ACOT9 PTHLH ATF3 MAU2 ZSCAN26 MZF1 WDR26 GLRX SDC4 ZNF224 WDR83OS GSDMB GHR CUX2 CARD10 DCSTAMP H2AC7 SERINC1 TBX5 NGF OXCT2 PHF1 HAUS2
DDX60 GK2 ETV6 CHP2 CREBL2 PLPP1 FRMD4B MEGF8 ABCC10 ARPC5 INHA HPCAL1 KDM6A SCN4A AP4S1 ZNF574 ATG2A TMEM212 RAI14 FLRT2 ZBTB22 SIRT7 EPHA2 SPATA31C1 HOXC13
ZNF362 QSOX1 WDR7 CYP4F11 CLCA4 ATOSB ANXA8L1 ZNF394 ULBP2 XRCC2 MAP3K7CL EDN2 SYT12 PBXIP1 NAA60 SCRN3 CYP21A2 FST PSG7 RAB21 SFRP5 MMP1 CXCR4 ZNF557 HCFC2
CLCN1 GUCA2B MED18 GPR65 MTCH1 MOGAT1 OPRD1 PRR15L ZBP1 SLC4A1AP CST8 PDCD6 TENM1 FAM131A NT5C CIRSR USP27X GRAPL CCDC57 SERPINE1 MAN2C1 YAP1 MYLK MYO9A SRD5A2
NT5E TASL STK16 S100A3 HGS TRIB1 SUPT7L NBR1 HOXD9 ZMAT3 HSD17B1 TINF2 SCHIP1 SCD5 WHR1 CCSER2 POU4F3 BAMBI TUBG2 ARL14 CTF1 FKBP4 ADAM23 TRIM11 ZNF7
CDC42EP3 GNG11 RPRM OTULINL COL7A1 PIP5K1A FAABTP ZNF205 EMC7 NEK7 HHLA2 TMEM140 SLC18A2 PRMT8 KLHL4 CATSPERH SYCP1 SPI1 FLT1 YY1AP1 PLEKHF1 CSF1 SMIM10L1 OSER1 HSPB3
REG1A SLC6A7 MUC13 CXCR6 DSE TRIM16 AOX1 CDKL3 ITGAV PRICKLE3 ZNG1A PEX12 MAPK13 ASB7 KDM6B HOXD1 MRPS11 PAF1 HDAC7 GRK1 CHRNA10 METRN SDK2 LTC4S SSTR5
CHAC1 ZBTB17 MOGAT3 P2RY10 ZC3H12A EAPP FERRY3 TRPC6 ADAMDEC1 OSGIN1 ID2 NFKBIL1 TMC7 CAMSAP2 CCNT1 FAM110D ZNF263 HPCAL4 FGD6 NOL3 CSF3 ZNF35 HLA-E CAMTA2 DYRK1B
AFF4 FPGS CPLX3 GOLGA8F NXPH4 APH1B RAD17 ZNF688 RASAL2 ZNF335 NLRP2B AAMDC PIK3R3 ANGPT2 GZMK EPN3 NECAP2 UST CETN1 ZBED5 GSTA3 BCAP31 AKAP4 SEC22A AMIGO2
TBX6 SLC22A13 ELAVL3 SLC52A1 KCNK10 EPN2 CGB8 IL2RB TULP2 CD52 ZDHHC24 TUT1 CAV1 ELF4 KCTD17 ATP6V1E1 PTPRE CTNNAL1 HMX1 GUK1 SLC38A2 LOC102724023 TSPAN12 OPN1MW3 ADGRF1
MYL12B DUSP21 CA7 INTS3 PTPN7 FLNC OVCA2 CLTB TCEAL4 NADSYN1 SMUG1 OPA3 VPS16 NR0B1 PCDH1 ZFHX3 CYTH2 ZNF227 WDR44 RGPD1 TP53AIP1 HOXD3 PLEK2 MEF2D NOPCHAP1
P2RX2 THSD4 ERVMER34-1 AGRP SOX30 USP15 IL21R CD9 SREK1IP1 RIPPLY2-CYB5R4 ARMCX4 ATG101 CPM FASN TUSC3 BMP2 DBH AP1S1 GIPC1 TNFSF9 SIN3B MAPK8 DNAJB5 PRRG2 TNFAIP8L2-SCNM1
GPR25 IL15 PAGE1 VAV1 CAB39 SLAMF8 TDRD12 CD44 HTR1E CCND2 PHLDA2 CDHR2 NEUROG3 PNRC1 LPXN VRTN SMIM29 DGKB YJU2B LRIT1 CD46 THUMPD2 HOXD11 PKDREJ VEZT
JCAD PAQR5 HPSE RND3 PINK1 JAM2 CYP26A1 CPB1 TBX3 MBD1 TRAPPC14 SETD1A RTF2 ZG16 TNFRSF9 GABRE MEIS2 SARM1 ZBTB48 DAB2 NR1H2 PDLIM7 HSPG2 ARAP3 RGCC
TGFB1 NACAD CCDC71 AP5Z1 TRIM49D2 SKIC2 PTPRR ACTL8 CDH22 NPFFR1 DAZL UIMC1 FMNL3 ABCB9 TMEM40 PI4KB UVRAG TFDP2 SIX3 RAB9A ABCC1 GABRD BAG3 ZNF816 DSTYK
SLC12A6 GPRC5D PGF SLC4A3 NIPAL3 DIP2A ADRB2 CACNA1C ADAMTS6 SRP14 PTCH2 IL11 SPOCK3 FEZF2 RHOC KIR3DL2 TNFSF15 DHRS3 PPARD PPP3CC WBP4 WLS SLAMF7 EXD3 PDCD10
UBE2A GIMAP6 TEX13A FGF5 DLK2 NACA2 EED MYO5A NAGLU PCK1 TSPAN3 ASMT MDM2 EPX ZER1 SLC6A2 EFNA1 HMGCL NTN3 ZNF154 CEBPE UGT1A8 TACR2 GPR45 CCNL2
SCN3A IL13RA2 UNC45A SLC14A2 DAPP1 CEMP1 ITM2C NUDT11 GABARAPL2 IER2 GDAP1L1 SERPINB8 CCRL2 HTR2C BMPR1B RNF186 MYNN EMC3 LAMB4 IMPG2 CYP11B1 BTG3 ARHGAP22 SLC22A1 OTUB1
SPINT1 AKAP8L IQGAP1 TM4SF20 H2BC5 GNG12 SMAD6 INPP5D CIC PACSIN1 CASS4 SNCG SLC4A5 TSC2 GBP1 ATP6V1H PEX14 PSG3 BDKRB2 GADD45B MRPL33 MAG SNAP29 HSFX2 IQSEC3
DEPP1 ZPBP MS4A12 ZNF268 JOSD1 MLF2 GPR18 DBF4B IKZF1 FLT3LG NPR1 EIF6 SPTLC3 NOTCH4 SHCBP1L PLXNB2 PARP11 SEMA3F PHEX PHOX2B EMSY LYRM2 RIN2 TAS2R3 MYLIP
CYFIP1 PEA15 EPB41L4A CA4 ZNF611 ZSWIM8 TEAD3 ZNF223 SKIL HES2 NRP1 ZNF45 STAB1 ARF3 IGFALS MARK1 SSTR3 LY6G5C CAV2 HBEGF PORCN UPK2 PTPN1 H2BC3 ETV2
ANKRD2 AEN PTPN14 SPINK4 ATP8B2 HSD17B3 PRKN DMPK MTRF1 MRC1 LARP6 SYNPO2 BAK1 ELL TFAP2A GALE PEDS1 PRKAB2 MYOG CYP2W1 PARP6 SLC1A6 CHN1 PSG9 DCAF16
SMIM41 EIF4A2 CLIP4 CLSTN3 HAND1 MYO7A TBC1D17 HSD17B14 CRIM1 RAD51C PLA2G2F CHRNE AIFM2 TWF2 GSDME SAMD14 DPM3 KIR3DL1 ZBTB43 DDX47 KCTD9 ACYP2 VPS11 PRSS12 UTP25
DOK4 OTUD7B ATF6 ZNF430 SRCAP LIF BET1L NUAK2 ZNF358 S1PR2 TGFB1I1 PPCS SMIM7 SMPD1 GJA8 CLEC5A DPYSL3 ZNF235 C5AR2 CSF1R RAB38 RGS5 KCNA10 CCT8L2 MCCC1

Decreased expression (833):
PYCR1, CDC20, RPIA, PSMG1, CDKN1B, PLK1, LBR, MELK, TCTN1, PCBD1, ICAM3, POLE2, HMGA2, MYBL2, UBE2C, SUV39H1, MYC, PGM1, EIF4EBP1, ETFB, B4GAT1, CCNA2, PCCB, STMN1, NT5DC2,
CNDP2, CDK4, FGFR4, HACD3, CDK1, TIMM9, MRPS2, HEATR1, USP6NL, ZW10, SCCPDH, TOP2A, DCK, NUP93, SLC5A6, LSM6, NUP85, NCK2, TLCD3A, BLMH, TRAK2, PARP1, GFUS, HMGCS1, CDC25B,
CHEK2, BIRC5, DAG1, GET1, PAFAH1B3, DDX3Y, AARS1, PCK2, AKR7A2, GLOD4, ENOPH1, PECR, ISOC1, TRAPPC3, PSRC1, UGDH, GINS2, PHGDH, G3BP1, TMEM97, MAP3K4, FABP5, ST6GALNAC2, NCAPH, MIS18A,
ABL1, CDC6, MCM10, LDHD, POLR2I, CDT1, TPX2, LRRC20, EPB41L2, MCM3, RPS4Y1, ATF5, PLEKHJ1, ALDOC, NFIL3, ALDH1A1, LPGAT1, PPM1H, KIF15, GCSH, RFC2, USP1, TRIP13, TFDP1, CCNB2,
DHX29, PAICS, CCNF, PROS1, LAGE3, TIMELESS, STUB1, DLGAP5, ALG6, PSAT1, ERO1A, NNT, GNAS, BCL7B, ASF1B, IFRD2, CHAF1B, MTA1, RBM14-RBM4, POLR1A, YKT6, HMGCR, MTHFD1, TOP2B, TACC3,
LMNB1, SCARB1, SLC25A13, ERBB2, TBC1D10C, KIF4A, TK1, RIOX1, SERPINA10, C5, SOAT2, DNAJC15, DHRS7, SNRPA, PRC1, TUBG1, MRPL12, ANXA7, ICMT, SERPINC1, MAD2L1, SLC25A10, PHYH, SERPIND1, XPOT,
CHPT1, PYGL, FEN1, ATAD2, PIMREG, TCERG1, SAA4, CHMP6, TM9SF3, SEPHS1, HS2ST1, ELAVL1, AZGP1, HMMR, KIF14, SLC2A10, CDKN3, FDFT1, HMGB1, RTN3, KIF11, PSME1, VRK1, ZMYM4, STXBP2,
ERBB3, CADPS2, ACAA1, XPO1, TMPO, HNRNPA3, CRTAP, PLEKHB1, ORM2, MCM5, CDC45, LOC124907782, SOBP, PEBP1, TMEM109, EPRS1, UTP20, ATIC, THAP11, ANAPC1, DAZAP1, HMGB2, BORA, PFAS, EZH2,
DEK, NUP133, IMPDH1, SIPA1L1, UXT, NCAPG2, IDH1, CD320, DNA2, DNAAF2, TARBP1, TEDC2, IDE, PBK, LSM3, ITIH2, COL9A3, HADH, NIPSNAP1, ANKRD17, TMED10, DEPDC1, SMARCC1, DCPS, ITGAE,
LYZ, DONSON, DNMT1, FBXO5, MRPL19, AMBP, GPSM2, GPC3, SORD, S100B, PIK3R4, CAMKK2, RFC3, QPRT, SLC1A4, ABCE1, PTP4A2, ANGPTL8, CHAF1A, U2SURP, CENPA, LARP1, LOC102724652, BLM, FZD7,
PLK4, DSCC1, CPB2, TXNDC5, SLC35A1, AHSG, NAE1, WDR18, TUBGCP3, NDC1, ELOVL2, PLCB3, WRAP53, EVL, PUS1, GNE, SPC25, FARP1, OXA1L, HSPD1, NEK4, SHMT1, SMC4, NUP210, KIF18B,
HSPA14, PUS7, SNRNP25, HAT1, R3HDM2, SRMS, ANP32E, NASP, RTRAF, GSTM2, SIGMAR1, SLC27A5, UNG, APOH, PGAP2, E2F1, MTHFD2, GAS2, APOA2, HNRNPA2B1, AURKA, SLC35F2, MIS18BP1, ASGR1, IMPA2,
MCM7, XPNPEP1, PRUNE1, DBF4, GLB1L2, INHBE, MIA, INPP5A, APOC3, UBE2S, CDC123, EXO1, RIOX2, SLF2, HKDC1, PAXIP1, MLLT10, SLC66A2, HMGN1, GAMT, GMDS, SERPINA3, RPL36AL, NCAPD3, APPL1,
LSM7, SLC17A9, BRCA1, POLA2, ANP32A, AKR1D1, PTMA, IQSEC1, MPST, ZWINT, LOC102724560, STK26, MCM6, CDCA3, NME4, MTCH2, CUX1, VCAN, MKRN2, SAP130, NARS1, BTBD2, MLEC, PPP1CC, SHMT2,
SKA1, PMPCA, DHFR, KDELR2, DIP2C, CBFB, PTER, TRIB3, MARCKSL1, TATDN2, FZD4, DHTKD1, NPAS2, ANXA6, CARMIL1, NUDT21, GPD1L, POLD1, RPP30, TCFL5, PSMA3, SEC16A, POLK, DDX18, RBBP4,
ERH, VASH2, TIMCC, NUP43, ACOX2, SMARCB1, PDIA5, SLIRP, SERPINA7, LSM2, MPHOSPH9, CKAP5, PPIF, WDR12, RUVBL2, MGA, PTGES3, ASNS, GMPPB, RUVBL1, FANCI, F7, PHKB, HNRNPD, GARS1,
MDN1, EXOSC9, CASP8AP2, BZW2, TDP1, PMS1, PLS1, MBL2, GATM, MAP4K4, AQP4, SNX10, MRPL3, GMPPA, FBL, KIFC1, CLIC4, CEP55, STOML2, ANP32B, HSPA8, SMARCD2, COBL, PRMT1, NEIL3,
IFITM2, SRSF3, UCHL5, UBP1, YARS1, NOD2, ARL5A, DNMT3B, RRP1B, RNF130, ATP7B, DTL, NPR2, GSTK1, CHL1, MSH6, HBQ1, VRK2, DENND10, PRDX1, WWOX, SNRPD2, CENPU, SACM1L, EMC9,
OLA1, ZBTB24, MSH2, MRPL42, SNRPF, MCM4, FANCG, RBM12B, NDUFS7, SP3, CEP83, AGXT, CDK2, EML4, SMYD5, ITIH3, ZNF83, IDI1, RNF38, NRTN, DBNDD1, KIF22, SLC6A14, NME5, PCYT2,
MKI67, SLC43A1, ISLR, UROS, PPIH, ISOC2, RPL3, TRMT5, MCMBP, MRPS17, SLC25A3, MARCO, RACGAP1, HMGN2, FOXM1, TCP1, NUDT3, BRD3, PHLPP1, FXN, KIF20B, PGR, ATP6V0E2, GCA, CDK6,
MCM9, AFG3L2, GTSE1, VDAC3, IFITM3, HSPE1, SH3D19, TTK, RHOT1, RPL31, SPAG5, PAH, HDAC1, PCDHGA3, MACROD1, LAS1L, TPCN1, BUB1, THG1L, PDS5A, LIPC, ATP5PO, RABEPK, NPC2, RGN,
SMCO4, ANKRD27, CERK, FGA, DEXI, IFT25, CCNB1, MRPS30, CYBA, DNAJC9, PCDHB11, SIX1, GLRX5, SEH1L, PTTG1, FPR2, SPDL1, RAMP3, SERPINF1, MYH10, BLTP2, GDI2, HEATR3, ARHGEF10L, GAR1,
SLC2A2, AIMP2, SDF2L1, DUT, TFB1M, GEMIN2, TXNDC9, RPL22, CBX5, DDIT4, USP39, IPO7, TULP4, CSE1L, MATN3, LSM5, PRSS58, TUBA1B, CMPK1, XRCC5, ENOSF1, UNC119, SSBP1, CTDNEP1, IMPDH2,
HDAC3, MRPL37, THOP1, WASHC4, MFF, C1GALT1, AASDHPPT, RFC4, TIA1, ABCG5, CEBPA, RRM2, NSMF, SLC25A40, HNRNPF, SMCHD1, MPC1, SIAH2, KDM1A, PRPF38B, MRPL16, HNRNPA1, TBC1D16, INCENP, ASGR2,
SLC2A4RG, OXSM, C1QTNF3, ZNF106, TUBA1C, FKBP3, PHC2, MEX3D, CDC7, ODAM, MCUR1, AURKB, GNPDA1, DCPH1, ERCC2, CDCA8, SCAMP4, CFAP20, RRM1, MYO5C, POLA1, GRHPR, CPVL, SATB1, MICB,
ASPM, NTM, POLR1G, DHRS11, NECTIN4, POLD2, ERCC6L, FBF1, STIL, DHRS2, RAD54L, BBOF1, TIMM17B, DICER1, PIERCE1, HACD2, CXXC1, RBM3, GPATCH8, GLB1, NEK2, HERPUD1, LTF, TEAD4, ADNP2,
RECQL4, DDX46, SHCBP1, ALG9, TRIL, GYG2, ORM1, GNAI2, LOC102724594, MUC7, THYN1, MLANA, TMA16, HSD17B11, STATH, SLC39A4, CLINT1, RNASE4, PRKDC, PA2G4, ATP5F1A, SERPINA6, C2CD5, ACOT2, ECHDC2,
CENPN, GRID1, AGMAT, SUZ12, PRPSAP1, DHCR7, CARM1, CDH19, CLN6, MYOC, PES1, RBBP8, CPNE3, CTNNBIP1, NPM3, NMI, SNRNP40, NUCKS1, UBE4B, FBXO17, CCNE1, IGF2BP2, NSD2, SLC19A1, RPL34,
CDC25A, CRYL1, AHSA1, NUDT1, FYN, PXMP2, CHI3L2, CHEK1, NANOS3, PABPC1, SSRP1, CCT7, DCTD, GPX7, NUS1, ADH6, TSFM, TTC3, LOC128966622, EMID1, SPAG4, CLDN3, PCLAF, NHP2, LARS2,
CCT6A, NFKBIB, SMARCA4, CER1, GALK1, QSER1, SS18L2, COQ3, PAQR4, ZNF217, STIMATE, ATP8A2, KIAA0586, TUBB4B, GLDC, ACOD1, YLPM1, ASMTL, TYR, DNPH1, CNIH1, KIF2C, TF, MAP3K1, COX6B1,
RFWD3, CDK2AP1, ANG, ITGB5, SASH1, EFHD2, SNX5, GMPS, LYRM1, SLC19A2, ABCC8, TMEM123, ALDH18A1, VTI1B, MTIF2, ADISSP, NAA15, URB2, PDSS1, ARL6IP1, SYNCRIP, PFKL, TMEM231, FAM216A, EFHD1,
RBM25, NOLC1, HNRNPM, ANKRD28, TBC1D5, LYPLA1, RAB17, RPN1, UBE2G2, TTF2, PHF2, YWHAH, KDELR3, MPHOSPH6, MYL9, RAB20, IL6, KIN, CEP43, SSB, PPIP5K2, ARHGAP11A, EIF5B, H2AZ1, CALU,
AACS, SNRPD3, KCTD11, NACC2, PIEZO1, NUCB2, PPP1R9A, CPNE2, IARS1, MUC16, PARN, PDE3B, COL5A3, RNF144A, NUP37, UQCRC2, RRAGA, CEMIP2, TTLL4, PTEN, ELF5, RITA1, PPP2R5D, MDH2, SEC23IP,
HSPBP1, TALDO1, PIP5K1B, LSM14A, TIPIN, SEC13, UBAC1, TCOF1

Gene set: CRCGN008_HEPG2_24H:C23
mitoxantrone 1.25 um perturbation at 24 h in HEPG2 (Carcinogenome)
